Gene set: ABCF1
Species: Homo sapiens
Database: Harmonizome dataset CM4AI KOLF21J CRISPRi Gene Perturbation Atlas
Description: ATP-binding cassette, sub-family F (GCN20), member 1. The protein encoded by this gene is a member of the superfamily of ATP-binding cassette (ABC) transporters. ABC proteins transport various molecules across extra- and intra-cellular membranes. ABC genes are divided into seven distinct subfamilies (ABC1, MDR/TAP, MRP, ALD, OABP, GCN20, White). This protein is a member of the GCN20 subfamily. Unlike other members of the superfamily, this protein lacks the transmembrane domains which are characteristic of most ABC transporters. This protein may be regulated by tumor necrosis factor-alpha and play a role in enhancement of protein synthesis and the inflammation process. [provided by RefSeq, Jul 2008] (NCBI Entrez Gene Database, 23)
Set type: gene perturbation
Association: gene-gene perturbation associations by differential expression of gene A following perturbation of gene B
Measurement: gene expression by RNA-seq

Increased expression (371):
PCDHB9, PDE7B, PTH2, FLI1, GCKR, CXCL1, FGFR3, PCDH8, C9orf152, TMEM217, UBA7, GCC1, MROH6, RPS3A, KCNJ9, FOXR1, ZNF467, GPR151, HES3, PGBDF, TRPC6, SIRPB2, SLC25A45, SLC25A41, APLN,
DUSP15, FRMD1, TMEM100, GJB1, NUDT18, FOXJ1, DBH, VPREB3, MAGEC3, CACNG3, SGMS2, OXER1, C17orf78, MSANTD1, EIF3E, KCNH1, PRAP1, NOS2, GPBAR1, AMPD1, AREG, SPINK13, FAM216B, SLC37A2, LGALS4,
GSTT2, ITIH4, PRDM1, GPAT2, SPAG6, HRC, NPR3, TRAF1, CD38, NUTM2F, LINC02798, RPL22, RPS6, SRPK3, FOXC2, WNT16, RAB36, MYL10, LY6K, ABCB11, PLEK2, VCX3A, UTS2, EXOC3L1, GRID2,
APOBEC3H, LOC122526780, H3-7, TMEM225B, TENT5D, FNDC11, ITPRID1, MINAR2, ELFN1, UCMA, FKBP6, DUSP8, FIMP1, SLC2A7, PIWIL2, MYOT, NTRK2, GJA4, COL7A1, CD93, NOTO, CEMP1, RENBP, SLC6A3, SLC5A2,
OR1I1, XAF1, SLC46A1, TNFRSF6B, WEE2, P2RY2, PRR19, C1QL3, MYH13, RPL18, NPNT, CD48, SPATA31H1, NXPE1, PANX3, LTBP2, CD300LG, FPR3, RAET1E, MGAM2, NPIPB15, ESYT2, GCOM1, SLC7A9, PRKDC,
RPL6, ABTB1, TMED6, CLEC4D, CCDC27, DRD3, TEX12, CXCR2, CXCR5, RND1, SRRM5, RAB40A, ZNF703, OR56A3, EDN3, NLRC3, CLDN34, CDC20B, TNR, KCNS1, PCDHGA1, CRHR2, P2RY13, TRIM7, EEF1A1,
MYADML2, MMAA, GBX2, DENND2D, PLA2G5, SBSPON, ZNF835, GJC2, TRHR, TPTE2, AGAP2, TTR, SIAH3, KLK11, ZNF596, KLK3, ANTXRL, ABCB5, RIPPLY2, ARL13A, AMH, SMIM17, VWA7, STAB1, LRRC32,
TMIGD3, ACKR1, CARD9, AZIN2, HTR2B, EBF3, CROCC2, ZMYND15, GBA3, PLGLB2, L1CAM, IFRD1, RPS8, RPS14, RPL26, RXFP1, KRT18, RPL13, MSANTD7, RPL5, TYW3, RPL11, TAGLN, YBX1, BET1,
CDC7, NPM1, ALG11, MRPL1, SNAI3, MED10, ILF2, RAB10, RAD21, YJEFN3, MRPS18C, CNPY2, CCNB1IP1, MRPL20, SLC27A2, BLNK, FH, RBFOX3, F11R, CREBBP, RPL14, SNRPN, COX6A1, PCMTD2, RPS18,
HNRNPA3, NME2, GULP1, SAMD1, RPL23, PFN1, PCYOX1L, EBP, MRPS28, SUCLA2, CNOT7, TPT1, SLC12A2, NAT9, SEPHS1, LRRTM4, CSGALNACT1, CHST2, NDUFB8, RPS24, BBS9, RAB3D, ASIC2, KIAA0825, SARNP,
RPL19, RPL9, RPS23, NAP1L1, SGO1, ZNF207, RPL28, TECTA, BARX1, PNMA6A, SLC24A4, GLRX3, PPP1R12A, ATP6V0B, POMGNT2, PPP2R5E, NDUFAF7, FAS, TIMM17B, EXT1, RPS2, PMFBP1, BDP1, SUMO2, RPLP0,
DYNC2I1, CYCS, SORBS3, FBXL3, RPS28, PHLDA3, POLR2G, DOK5, LARGE1, STK10, HS3ST5, GAL, OTUB1, HNRNPH3, PCOLCE, ITGA2, ACTB, CARD8, UBE2V2, MFGE8, ZSWIM9, RPS16, SLIRP, POU5F1, DBP,
LPP, GOLGA8H, EMC9, PQBP1, SPATA24, EPCAM, RPS9, C1QBP, GLTP, ATP5IF1, SYNJ2, PABPN1, MDH2, BLOC1S2, UBE2E3, GRTP1, SPAG1, CACNG8, NDUFB3, MKLN1, EIF4A1, CHRM2, PHPT1, MRPL47, THY1,
RUSC2, PALM2AKAP2, NFKB2, KLK10, TMEM263, BRWD1, CCDC50, XRN2, SLC39A9, APOE, MYL11, COL4A6, SLC5A6, PITPNM2, WFDC2, RGS5, DUSP4, LIN28B, PRMT1, CGRRF1, GABRP, MERTK, EIF2S1, TMEM14C, MYL6,
SHROOM1, TALDO1, NCR1, NRG3, NACA, EIF3M, PSMC5, SPCS2, PRKAB1, SCAMP3, MRPL58, POLR1C, RPL13A, FANCD2OS, DNM2, SUMF1, PPM1N, MRPL42, ZRANB3, TRIAP1, DDX27

Decreased expression (186):
FDFT1 SLC25A14 KCNH2 PKNOX2 SPAG17 TMEM243 CRYGS CNBD1 WDR90 PTN CNRIP1 HHIPL1 NFATC4 PEX11B PRDX1 VASN YOD1 MGAT3 DR1 TMC8 CFD SLC22A6 FZD9 VASH2 TLCD2
LPAR6 EFEMP2 SLX1A SMIM1 IQSEC3 TAS2R19 PROKR2 TTPA H2BC17 SEPTIN4 ZNF527 ASB9 ARMC5 CYP3A7 ACMSD EFHB KBTBD12 MYT1L PI15 EPPIN C1orf226 SPRR2F TCL1B ARSA SERF1B
SPMIP8 PCSK1 PKLR ADAM8 ACRV1 TMEM154 LOXHD1 PLEKHF2 RASGEF1C MGAT5 KDF1 TBC1D25 MELK KDM3B MOCOS ZNF682 VAT1 PSPC1 STEAP1 PLCXD2 DOK1 CBX1 RANBP1 BRF2 DPYSL2
MORF4L2 TRMT10C APP-DT CDH18 PITPNM3 UAP1L1 RTP1 ENHO DHCR24 PTMA ATP8A2 EPS8L2 PHF20L1 PEBP1 MEX3A AGPS OAZ1 PPIB FKBP9 ATP10D ARL4D PKD2L2 TIPE3 MAP1B SYT12
DPYSL4 SDK1 MBTPS1 GTF3C1 BTAF1 TRRAP GLI3 SPDYE3 MPZL1 ACACA ARMC7 SNX24 TPCN2 YIPF1 SLC22A17 MED21 SORD SACK1E TMEM123 VPS9D1 HMGN3 CARF BAG3 H2AZ1 PAN2
TMEFF2 LRP3 PAPPA ZYG11B MVP IL6R AKAP6 MCCC1 RMND1 PRNP KLHDC4 ABCF1 NLGN3 KCTD12 PHKG1 CSAD DGUOK PFKM SSH2 ATF1 SACK1D PAPLN TUBB2B ATXN7L1 WTAP
NAGLU PRSS8 TMEM231 DAGLA GLDN CEP128 LIMD2 SYNRG OTUD4 SELENOW RNF135 ARID3B RAB39A CAPS2 SYN3 HMGCR TBC1D10A COMMD8 FGF13 LUZP1 E2F7 BRD3 WBP1 BCL11A DNAAF2
PRKAG2 GADD45G TLN2 KPNA2 CPLANE1 TRIM9 SLX4 HMGB1 ZNF611 RP2 SERINC2
